CRCGN009_HEPG2_24H:C17
Homo sapiens, Harmonizome dataset Carcinogenome Chemical Perturbation Carcinogenicity Signatures

thioacetamide 2.52 um perturbation at 24 h in HEPG2 (Carcinogenome)

Set type: small molecule perturbation
Association: gene-small molecule perturbation associations by differential expression of gene following small molecule perturbation
Measurement: gene expression by L1000 assay

Increased expression (28):
- NOTCH1 (notch receptor 1)
- SNAP25 (synaptosome associated protein 25)
- CCL2 (C-C motif chemokine ligand 2)
- MAP7 (microtubule associated protein 7)
- PPARG (peroxisome proliferator activated receptor gamma)
- P4HTM (prolyl 4-hydroxylase, transmembrane)
- RPL39L (ribosomal protein L39 like)
- HOXA10 (homeobox A10)
- HERC6 (HECT and RLD domain containing E3 ubiquitin protein ligase family member 6)
- ABCC5 (ATP binding cassette subfamily C member 5)
- MLLT11 (MLLT11 transcription factor 7 cofactor)
- NR3C1 (nuclear receptor subfamily 3 group C member 1)
- EPHB2 (EPH receptor B2)
- UBQLN2 (ubiquilin 2)
- E2F2 (E2F transcription factor 2)
- MYBL2 (MYB proto-oncogene like 2)
- NOSIP (nitric oxide synthase interacting protein)
- PACSIN3 (protein kinase C and casein kinase substrate in neurons 3)
- TIAM1 (TIAM Rac1 associated GEF 1)
- RAB11FIP1 (RAB11 family interacting protein 1)
- CCNF (cyclin F)
- LOC122526780 (uncharacterized LOC122526780)
- MKNK1 (MAPK interacting serine/threonine kinase 1)
- DIPK1A (divergent protein kinase domain 1A)
- CDC45 (cell division cycle 45)
- GNAI1 (G protein subunit alpha i1)
- PLSCR1 (phospholipid scramblase 1)
- JADE2 (jade family PHD finger 2)

Decreased expression (19):
- DHRS7 (dehydrogenase/reductase 7)
- TRIB3 (tribbles pseudokinase 3)
- SPAG4 (sperm associated antigen 4)
- CD320 (CD320 molecule)
- NGRN (neugrin, neurite outgrowth associated)
- ST6GALNAC2 (ST6 N-acetylgalactosaminide alpha-2,6-sialyltransferase 2)
- SLC35F2 (solute carrier family 35 member F2)
- OXA1L (OXA1L mitochondrial inner membrane insertase)
- IDH1 (isocitrate dehydrogenase (NADP(+)) 1)
- DERA (deoxyribose-phosphate aldolase)
- CNDP2 (carnosine dipeptidase 2)
- VAT1 (vesicle amine transport 1)
- CCNB1 (cyclin B1)
- HSD17B11 (hydroxysteroid 17-beta dehydrogenase 11)
- FGFR4 (fibroblast growth factor receptor 4)
- NVL (nuclear VCP like)
- SCAND1 (SCAN domain containing 1)
- LSM5 (LSM5 homolog, U6 small nuclear RNA and mRNA degradation associated)
- CRELD2 (CRELD disulfide isomerase 2)
